Organism: Homo sapiens
Source: Enrichr library Sciplex Drug Perturbation Signatures 2025
Set type: genes differentially expressed after treatment with a drug or compound
Resource: https://jaspar.elixir.no/

Up-regulated or higher (500):
GTF2IRD1, NABP1, POTEF, USP9X, CERS6, EVI5, EIF4G3, LRBA, TGM2, MED13L, DTNBP1, AP1S2, DENND5B, TBL1X, ECE1, WWOX, KDM7A, MYH9, TSPAN18, SEPTIN7, ZC3HAV1, HSPG2, EZR, CELF2, ARL15,
HNRNPLL, EPAS1, RAB3B, RRBP1, PIKFYVE, FGD4, CASTOR2, PI4KA, SESN3, PKM, C1RL, MARCHF2, UBE2H, ADARB1, HIP1, MYO1F, LTBP1, BSG, LTBP4, CD2AP, CFAP299, DNM1, KTN1, RAI14, TAF12,
H4C8, CCDC32, ZMIZ1, KAZN, EVL, HERC1, ZNF124, LPGAT1, ATP1B3, GALM, FBXW7, TRAK1, ANXA4, MACO1, ADGRB3, AFF1, GYPE, DENND4C, NT5C3A, COL1A1, EPS15, CNNM2, PRKCI, TBC1D19, ENTHD1,
SERP1, TNIK, RNF144A, TACC1, TXNDC12, GMPR, ERO1B, PLEKHA8, RALA, DMD, SH3GLB2, ELL2, SUGCT, MAN1A1, ASAP2, RNF168, CCND3, ZBTB20, MFGE8, SLC22A23, AAK1, GALNT6, CALN1, CCSER2, ZNF217,
RPL11, ATL2, AGPAT4, TUSC3, HBE1, FKBP5, EPB41L5, COPA, TTC28, JPT1, CFAP161, PRKCSH, PLEKHH2, PPP1R16B, PRKD2, CLIP2, ZNF138, PDLIM5, CA8, NUSAP1, ITSN1, TTC3, SLC27A2, TTLL7, NAV1,
ITGAV, CPEB4, FLNA, NOS1AP, SPIRE1, YPEL1, VAV1, APLP2, ADD2, AKT3, DOCK9, TMEM120B, JARID2, TRIM33, KRT18, ZNF706, NEDD4L, CCDC88A, FRYL, NUCB1, YWHAG, FN1, CNKSR3, PLCG2, GMDS,
OSBPL6, RHAG, TMEM163, AHI1, OSBPL9, GSN, ARHGAP26, DNMT1, DOP1B, ITPR1, CD44, RNF216, CAMTA1, CALM2, SPIDR, KIF13B, SLC25A23, PCDHB16, CSPP1, GALNT10, GABBR1, DHTKD1, KDM6A, PLD3, HMGXB3,
TOP2A, HBG2, REEP5, RIPOR3, ATXN1, CERS4, VCP, SMAP1, IFT56, ST6GAL1, NSD3, SLC35F3, BMP6, MYO1D, TEAD1, SRPK2, CCR7, ARHGAP9, IPO9, LAPTM4B, PRKAR2B, MGAT5, SLC20A1, SORT1, UBR5,
HS2ST1, ZNF609, RUNX1, MAP4K4, HBG1, H2BC8, NEBL, HYCC1, RELN, DNAJC6, ACAP2, TUBA1C, GPSM2, CENPE, FBXL17, ELAPOR2, ZNF438, PCNX1, MBNL1, DOCK2, TOP1, ALDH1A2, SLC7A8, EGF, PIAS1,
KMT2C, KRT8, VIM, CAMSAP1, KPNA3, NAPEPLD, KIF1B, FAM184A, ZFAND6, SORBS1, CAMKMT, CFH, H2BC5, HM13, GPC5, NPL, MKNK1, MCF2L2, PTPRJ, RPL28, SFTPA2, ZNF367, BABAM2, COA1, DLG1,
NQO2, SERPINB9, RAB11FIP3, DMXL2, BTBD9, CTIF, SERPINE1, TYW1B, BCAS1, SNX24, SRGAP2, FGD6, ANKRD33B, PRKACB, TMEM41B, NRCAM, FBXL2, LYZ, TBC1D1, DIPK1A, ACER3, SPATS2, CHST11, MAP3K14, ANKRD6,
GALNT1, TNFAIP8, CAMK1D, FLNB, CHML, IL6ST, EEF2, RHOBTB1, SSH1, RASSF3, KRT19, TSPAN5, HIVEP3, KCTD20, GOLIM4, TTBK2, TOP6BL, ADGRE2, GALNT15, TANC2, PPM1E, GFOD1, TPST1, MEF2C, PPARD,
CBL, FOXP1, CCM2, SIL1, SNX29, THOC2, TEX9, CYFIP2, DIAPH3, CYRIA, RB1CC1, KDM5B, MYO6, STT3B, AHCYL2, EEIG2, RYBP, CLOCK, DOCK4, ATP1A4, ATP2B1, LDLRAD3, LPCAT2, RAPGEF2, UGCG,
LUZP1, H2BC11, TMEM131L, MAN1A2, CEP128, ATP2B4, KLHL29, MAP7, IL16, PPCDC, RABGAP1L, IER3, ACVR1, MAPK8, ROBO2, DNM3, STRBP, RNF11, NEO1, SND1, RPLP1, FAXDC2, RBMS2, RPL18, SERTAD2,
ANXA11, PEAK1, PPP1R13B, TEX15, BMP2K, STARD9, CTSB, ARID5B, NLRP1, GATAD2B, PTPRF, ENSA, INVS, TMEM245, CASK, MEF2A, SYP, RFX2, CAMSAP2, TMEM164, VCL, GK5, SCN9A, MAPT, RERE,
CBR4, GAB2, FGGY, NLK, KSR1, PDIA6, MTCL1, MAP3K1, ADGRL1, TMEM65, PLXDC2, FYN, ITSN2, ATM, CALU, ZFYVE28, COL26A1, ALOX5, NAP1L1, ORAI2, CSNK2A2, EXT1, MAGI3, TPM4, TENM1,
SPTBN1, BICD1, CTTNBP2NL, ZSWIM6, TUBA1A, PKP4, CDK19, EXOC6B, NUDT3, ZNF652, PPP3CA, NUMB, PLS1, NRXN3, IQGAP2, PBX3, DYM, STXBP4, RSU1, ADAM19, N4BP1, RNF24, NES, DENND4A, POU2F1,
ATG10, FAT1, QTMAN, ATP13A3, CAPZB, CLSTN1, BRD4, BICDL1, EXOC3L2, SGMS1, HELB, REPS1, ANKS1A, TMSB4X, ACSL4, TNFRSF1B, AGTPBP1, PARD3, MYLIP, XPR1, KEL, SORCS1, EEPD1, SPRED2, MFSD12,
GYPB, TNRC6B, DNAJC1, SBF2, RREB1, MPZL1, RAB11FIP1, GIPC1, MYCBP2, CALR, ITPR2, MAML3, UGGT2, GPHN, PARD6B, CSTPP1, KIAA1958, TNFRSF9, UBE2E2, PPP1R21, SIPA1L3, PPP1R14C, FAM234A, RALGAPA2, CPPED1,
CLTCL1, RSRP1, PHF21A, FOXO3, PABPC1, STX6, LRMDA, SNX25, PHC2, CDC42BPA, DEK, HECTD4, NCOA3, SLC35D4, MRTFA, DYRK3, TRAPPC9, KLHL5, STX3, SIPA1L1, CREB3L2, BACH2, MECOM, EXTL3, ACSL3

Down-regulated or lower (499):
LDLR, ANO10, ADNP, MBD5, PUM1, KAT6B, NUP155, RCSD1, DDOST, BAZ2A, SLC3A2, BCAT1, NOP58, TBL1XR1, GTF2I, ZFR, AGO3, UNC13D, PPP1R9B, ZFPM2, HCFC1, FOXK2, WRN, TAOK1, ETF1,
THADA, NSD1, CSDE1, MAU2, MCAM, LOC112694756, TRRAP, CADM2, AGAP1, MTHFR, ITCH, AKAP9, CAB39, GRAP2, TTC17, MUSK, MAP3K20, YARS1, EHMT1, VKORC1L1, CANX, SETD2, ARHGAP6, UBA2, GCN1,
PDIA3, ADAMTS3, IMMP2L, EIF4G2, CHD4, KDM4C, TAOK3, XIAP, SLC7A11, CNTNAP2, CEP170, DARS1, CCDC14, RPL7L1, FBXO28, PKN2, CDK13, PHC3, F2RL3, USP47, RBBP6, SPPL3, N4BP2L2, SAMD4A, ACOD1,
TAF1, CARS1, SFSWAP, SEC16A, LDHA, SRSF4, TMEM87A, RORA, GAB3, LYRM4, CCDC47, GNGT1, LTN1, UBE2E1, PRKCB, RPL23, TIAM2, SATB2, PPIG, SLC25A21, GBE1, CREBBP, PSMC2, FUBP1, KMT2A,
METTL8, UBR4, PCM1, SLA2, UQCRH, METTL15, LRRC41, MDN1, ESYT1, SOS1, HMGCS1, GDA, UBE4B, ST3GAL3, CTNNBIP1, SSR2, DIAPH1, SUCLG2, USP34, SCD, RFX7, LARP4B, TTC7B, BBX, SLC25A37,
EPRS1, ARHGAP24, DHX34, MON2, BIRC6, RPS11, CNST, TCF25, MARCHF3, S100PBP, GPR107, ASH1L, ENOSF1, KDM2A, USP8, ARID2, NEMF, ZNF644, GFPT1, SCAF8, HIVEP1, ASXL2, ZNF207, MED13, TTI1,
LRP12, MSMO1, CUL1, LONP1, MACF1, AGAP3, ATG7, ZC3H3, DDI2, GART, KLHDC10, ARID1B, STXBP5, LRIF1, PPM1B, CLIP1, BCR, PIK3CB, LIN9, KDM3B, NSMAF, DNAJC11, CDK7, SLTM, ESYT2,
ERBIN, WSB1, SINHCAF, PRKAR1B, UBAP2L, XRCC6, SEMA4B, STAT5A, TET1, IKZF1, FAM178B, SFPQ, GNAQ, TFPI, NIBAN1, UTP4, KLHL22, SRMS, XKR3, RPRD2, NOL9, PCSK6, PPP2R5C, NGLY1, DNAJC5,
PNISR, EPB41, MKLN1, RPS18, SH3GL1, CBFA2T3, MTDH, ZC3H13, HMG20A, GPBP1L1, CRPPA, RCOR1, LRRC8B, LIMD1, TRIM24, HMGCR, ANK1, MYO16, ZMYND8, PFKFB4, GIGYF2, ANGPT1, TNPO2, THRAP3, ADAMTS14,
ABL1, DSTYK, CHD9, QSER1, CDC123, SMARCC1, NUP210, RPS5, NPEPPS, MFSD2B, IGF2BP3, CDK6, SOX6, KRIT1, ZBTB35, HSPA5, CDR2, RCC2, FNDC3B, YES1, NUP214, TTC27, FARS2, PTPRA, HOMER1,
ZNF518A, HEATR1, ARID1A, ITGA5, FBXL20, COMT, PUM3, RSF1, VWDE, MRTO4, NFX1, DDX46, GNB1, CLIC1, PTPN7, MYDGF, PDE3B, TFCP2, PTGES3, CERT1, LRRC61, USP24, TGFB1, PDPK1, KDM4B,
PAN3, SON, CTR9, AP2B1, CRKL, FAF1, MMAB, MARK3, CCAR1, CUX1, PITRM1, MFSD11, MARCHF6, POM121C, HSP90AA1, RAB27A, KANSL1, HYCC2, DYNC2I1, PHKB, BAZ1A, RABL6, GOLGA4, GALNT5, DNAJC7,
SRP72, MPHOSPH9, DNM2, SENP6, AIG1, ANTXR2, SEH1L, SCFD2, PTPRC, RBM39, GON4L, HDAC7, PARN, MAP3K4, ENPP3, ACACA, EEA1, ECPAS, LATS1, EIF4G1, BCL2L13, MTHFD1L, EMP3, IGF2BP2, ARL8B,
USP48, PHF12, R3HDM1, FDFT1, WARS1, RICTOR, PSMD5, GABRG3, RC3H1, UNK, HDLBP, RAB1A, DENND1A, RNF4, ACSS2, RBM6, CTCF, DSCAM, SMARCA4, KCNQ5, UBAP2, NUP153, VTI1A, ZNF106, EXOC4,
TNRC18, CDKAL1, SLC5A3, MYO19, ZNF638, CHCHD3, KPNA4, SRPK1, ZC3H7B, RBM15, STRN3, POLA1, MLLT10, PEX14, ITFG1, CEP85L, SEC24B, LSM14A, ANP32B, TLE5, VPS13D, SRRM2, PLCL1, CPED1, MOB3B,
LRCH3, NF1, LIN28B, NUDC, TASOR2, CHD1, ANKRD11, XPO1, NUP98, INO80, ESRRB, OGT, ATAD2B, EIF5B, TRIP11, SLC25A16, RNGTT, EIF2B3, IARS1, MSI2, HDGF, FAM171A1, LRP8, CFAP97, SEC63,
RBM25, JMJD1C, BRAF, MBOAT2, TNPO3, HMBOX1, DIP2B, SH2B3, ELOF1, UBE2G1, TRA2A, RUFY2, CEP350, SQLE, PRKDC, ZNF292, P4HA1, FDPS, PRRC2A, NDC1, UBE2L3, MED15, LARS2, ABCC4, GLYR1,
PPHLN1, UBE2J2, SRRM1, SCAF11, NR2C2, DDX17, PCSK7, EIF3H, BAZ2B, TNKS, UBE2K, PPP6R2, ETV6, ANKRD17, WT1, DYRK1A, KIF2A, PDE7A, SLC38A1, LIMS1, XPO4, IGF2BP1, MEIS2, NR3C1, STAU1,
SMYD3, ETFA, FGF13, PTBP2, RAB3GAP1, ANAPC16, NCAM2, CR1L, P2RX1, SIK3, RNASE3, BPTF, SEC31A, WDHD1, FAM13A, ZBTB38, NBAS, SUSD1, ZCCHC7, TCF12, QRICH1, FNBP4, HSPA9, GNPDA1, TPR,
FERMT3, FHIT, ENO1, CAPRIN1, DSG2, CENPF, TMEM59, GRB10, ZEB2, SET, NFATC3, BRCA1, DOCK8, ATXN2, WDR4, RNF217, MYO3B, SREBF2, FOSL1, NCKAP1, YIPF4, ADGRV1, MBNL2, EYA3

Gene set: K562 ENTINOSTAT 1ΜM 24H
